Set: Genes Down-Regulated In Expression In Cerebellum Of Spinocerebellar Ataxia 1 Mice GSE9914
Species: Mus musculus
Database: Enrichr library HDSigDB Mouse 2021
Study: GSE9914
Set type: gene signatures collected for Huntington's disease research
Resource: https://www.hdinhd.org/

Genes (1378):
Aar2, Aatf, Abat, Abca3, Abcc8, Abcd2, Abce1, Abcf1, Abhd12, Abhd17a, Abhd6, Abhd8, Ablim1, Abr, Abtb1, Acad11, Acbd3, Acbd6, Aco2, Acp1, Acrbp, Actn1, Actr1a, Adam10, Adam23,
Adarb1, Adcy8, Add3, Adgrb1, Adh5, Adnp, Adora1, Adrm1, Aebp2, Aff4, Agfg1, Aggf1, Ago2, Agt, Agtpbp1, Aifm1, Aimp1, Ak3, Ak4, Akap8l, Akap9, Akt2, Alad, Aldh1l1, Aldh9a1,
Aldoa, Alg5, Als2, Ambra1, Ammecr1l, Ampd2, Anapc1, Anapc16, Anapc4, Anapc5, Ank1, Ank3, Ankrd13c, Ankrd17, Ankrd28, Anxa6, Anxa7, Aox1, Ap1ar, Ap2a2, Ap3d1, Ap3m1, Apbb2, Appl1, Arap2,
Arhgap35, Arhgap5, Arhgef10, Arhgef12, Arhgef3, Arid1a, Arid4b, Arih2, Arl3, Arl5a, Armc5, Armh4, Arpc1a, Arpc2, Arpc5l, Arpp19, Arrb1, Arrb2, Asf1a, Ash1l, Asph, Asrgl1, Atad3a, Atf2, Atf6b,
Atg101, Atg12, Atg3, Atg5, Atl2, Atoh7, Atp11a, Atp13a2, Atp13a3, Atp1a1, Atp2a2, Atp2b2, Atp5pb, Atp6ap2, Atp6v0a2, Atp6v1h, Atr, Atrx, Auts2, B3galnt2, B3gnt5, B4galt4, Bace1, Bad, Bag4,
Baiap2, Baz1b, Bbs2, Bcar1, Bckdha, Bcl11a, Bclaf1, Bcr, Becn1, Bfar, Bloc1s1, Blvrb, Bmp1, Bms1, Bnip1, Bnip2, Bnip3l, Boc, Bptf, Brd4, Brd7, Brix1, Brk1, Brox, Brpf1,
Bsdc1, Bsg, Btbd10, Btf3l4, Bzw1, C1ql3, C1qtnf12, C1qtnf4, Caap1, Cab39, Cab39l, Cacna1c, Cacna1g, Cacna2d2, Cacnb2, Cacnb4, Cacng5, Cacul1, Cacybp, Cad, Calb1, Calu, Camk1d, Camk2b, Camk2g,
Camk4, Camsap1, Cand1, Caprin1, Casq2, Cbarp, Cbln1, Cbx6, Ccdc107, Ccdc120, Ccdc50, Ccdc88a, Ccdc90b, Ccdc91, Cck, Ccm2, Ccnd2, Ccnh, Ccnl1, Ccnl2, Ccnt2, Cd302, Cd99l2, Cdc23, Cdc42ep4,
Cdc50a, Cdc5lrt1, Cdh22, Cdipt, Cdk11b, Cdk16, Cdk2ap1rt, Cdk2ap2, Cdk4, Cdk8, Cebpb, Cebpz, Celf1, Cep104, Cerk, Cert1, Cflar, Cfp, Chd4, Chd8, Cherp, Chfr, Chmp3, Chn2, Chtop,
Cipc, Cisd1, Cited4, Ciz1, Cks1b, Clasp1, Clcc1, Clcn2, Clec16a, Clip1, Clk1, Clock, Clptm1l, Clstn2, Clu, Cmya5, Cndp2, Cnn3, Cnnm1, Cnot1, Cnot4, Coa3, Cog1, Cog6, Col18a1,
Copb1, Copb2, Copg1, Cops2, Cops4, Coq5, Cox6b2, Cox7c, Cpd, Cpeb4, Cpsf3, Creg1, Crhr1, Crnkl1, Cryab, Csgalnact2, Csnk2a1, Csnk2a2, Cst3, Ctcf, Ctdsp2, Ctnnb1, Ctns, Ctr9, Ctsa,
Ctsh, Cul3, Cul9, Cwc22rt1, Cxcl12, Cxcl14, Cxxc5, Cyfip2, Cyp27a1, Cyth3, Czib, Dab1, Dab2ip, Dalrd3, Dap, Dap3, Dbndd2, Dbp, Dcaf8, Dck, Dclk1, Dcp1a, Dcph1, Dcun1d1, Ddb2,
Ddx1, Ddx39b, Ddx3x, Ddx47, Ddx50, Ddx6, Dek, Dennd4c, Derl1, Dexi, Dgkz, Dhps, Dhrs4, Dhx16, Dhx30, Dhx32, Dhx36, Dhx9, Dipk2a, Dlat, Dlgap4, Dmtf1, Dnajc14, Dnajc2, Dnajc24,
Dnajc3, Dner, Dnmbp, Dnpep, Doc2b, Dock9, Dop1b, Dpm1, Dpp8, Drg2, Dscam, Dtymk, Dusp1, Dusp10, Dvl1, Dym, Dynlt3, Eapp, Ebp, Ece1, Ecpas, Edc4, Edf1, Eed, Eef1akmt1,
Eef1d, Eefsec, Efcab14, Eftud2, Egfr, Egln2, Egr1, Ehd1, Ehmt2, Ei24, Eif1, Eif2s1, Eif3a, Eif3c, Eif3l, Eif4b, Eif4e3, Eif5, Elavl1, Elf2, Eloa, Eloc, Elof1, Elovl5, Elp2,
Emc3, Emc4, Eml5, Emsy, En2, Enoph1, Epb41l1, Ephx1, Epn2, Eps8l1, Ergic2, Erlec1, Erp44, Esco1, Esf1, Etf1, Etnk1, Evi2a, Evi5, Evl, Extl3, Faap20, Fam107b, Fam120a, Fam174b,
Fam193b, Fam20c, Fam76b, Fam91a1, Far1, Fastkd1, Fastkd2, Fbrs, Fbxl15, Fbxl3, Fbxo45, Fbxw5, Fbxw7, Fech, Fgf11, Fgf12, Fgfr1op2, Fip1l1, Fkbp2, Fmod, Fnbp1, Fnbp4, Fndc4, Foxk2, Foxo3,
Fubp1, Fuca1, Fut8, Fut9, Fyttd1, G3bp2, Gabbr1, Gabrb1, Gad1, Gadd45b, Gak, Galc, Galnt1, Galnt11, Galnt2, Ganab, Gba2, Gcc1, Gcdh, Gclc, Gclm, Gde1, Gdf10, Gdi2, Gdpd1,
Gdpd5, Gfm1, Ggps1, Gigyf2, Gkap1, Gle1, Gli1, Glo1, Glrx2, Glrx3, Glul, Gmcl1, Gmfb, Gmppa, Gna11, Gna13, Gnai1, Gnao1, Gnas, Gnb2, Gng13, Gngt1, Gnl2, Gnpda2, Gnpnat1,
Golga4, Golm1, Golph3l, Gon4l, Gpc1, Gphn, Gpr37, Gprc5b, Gps1, Gpsm1, Grb2, Gria1, Gria3, Gria4, Grk5, Grpel1, Gsdme, Gtf2f2, Gtf2i, Gtf2ird1, Gtf3a, Gtf3c2, Guk1, Gykl1, H2ac19,
H2ac20, H2aj, H2bc15, H3c13, Habp4, Hacd2, Hagh, Haus3, Hbp1, Hcn1, Herc1, Herc2, Hes5, Higd1c, Hipk2, Hlf, Hnrnpa3, Hnrnpab, Hnrnpf, Hnrnpll, Hnrnpu, Hnrnpul2, Homer3, Hpcal1, Hs6st2,
Hsp90aa1, Hsp90ab1, Hspa14, Hspa4l, Hspa9, Hspb8, Htra2, Huwe1, Iah1, Icam2, Ice1, Icmt, Id2, Id3, Id4, Ide, Ier2, Ift122, Ift38, Ift74, Igfbp5, Igfbp6, Ighm, Ikbkb, Il22,
Il6st, Ilkap, Immp1l, Ing2, Inhbb, Inpp4a, Inpp5a, Ipo11, Ipo4, Ipo5, Iqgap1, Irx3, Isca1, Isyna1, Itga3, Itga7, Itgb1bp1, Itgb5, Itih5, Itpka, Itpr1, Jak1, Jak2, Jam2, Jdp2,
Jkamp, Josd1, Kalrn, Kank3, Kansl2, Kat2a, Kat2b, Katnb1, Kcnab1, Kcnc1, Kcnc3, Kcnc4, Kcnd2, Kcnip1, Kcnip4, Kcnj9, Kcnk1, Kcnma1, Kcnmb4, Kcnq2, Kctd1, Kctd12, Kdm1a, Kdm3a, Kdm4c,
Kdm5a, Kdm6a, Kdm8, Khdrbs1, Kif3a, Kif3b, Kif5b, Kif5c, Kifap3, Kit, Klc1, Klf7, Kmt2a, Knop1, Kpna1, Kras, Kri1, Ktn1, Lamb1, Lamb2, Lamp2, Lamtor1, Lancl1, Large1, Larp1,
Larp7-ps, Lcat, Ldha, Leng1, Leprotl1, Letm1, Lgals1, Lhpp, Lhx1, Lig3, Lima1, Limd1, Lman1, Lmcd1, Lonp2, Lpgat1, Lpin2, Lrig1, Lrp1, Lrrc2, Lrrc4, Lrrc49, Lrrfip2, Lrrk1, Lrwd1,
Lta4h, Ltn1, Luc7l, Luc7l3, Luzp1, Ly86, Lysmd3, Lztr1, Lzts2, M6pr, Macf1, Magi2, Malat1, Manba, Map1lc3b, Map3k12, Map3k3, Map3k7, Map4k3, Map4k5, Map7, Mapk12, Mapk9, Mapkapk5, Mapre2,
Marcksl1, Mark3, Marveld2, Mast1, Mau2, Mbd1, Mbd2, Mbd3, Mbd6, Mcm3ap, Mcrs1, Mdh2, Mdk, Med1, Med12, Med23, Med28, Mef2a, Metap1d, Mgll, Mgp, Mical1, Mkln1, Mknk2, Mkrn1,
Mlec, Mlh1, Mlph, Mlxip, Mmd, Mmp17, Mob1b, Mprip, Mpzl2, Mroh1, Mrpl1, Mrpl12, Mrpl15, Mrpl3, Mrpl43, Mrps22, Mrps24, Mrps6, Mrps7, Mrps9, Msl1, Msra, Mtcp1, Mtdh, Mterf3,
Mtmr9, Mtor, Mtpn, Mtss1, Mus81, Mvp, Mybbp1a, Mydgf, Myh9, Myo10, Myo5a, Myo6, Naa15, Nab2, Nabp1, Nap1l1, Napa, Napb, Naxe, Nbn, Ncapd2, Ncbp2, Nck1, Nckap1, Ncor1,
Ncor2, Ndrg1, Ndst3, Ndufaf4, Nek4, Nek9, Neu1, Neurod1, Nfatc3, Nfic, Nfil3, Nfu1, Nhsl1, Nkain1, Nktr, Nlk, Nme2, Nmt1, Nnat, Noct, Nomo1, Npc2, Npepps, Nphp3, Nptx1,
Nr2c2, Nr2f6, Nrcam, Nrep, Nrf1, Nrk, Nsmf, Nt5m, Ntm, Ntn1, Nubp2, Nucleolin, Nudc, Numb, Nup133, Nup50, Nup54, Odf2, Odr4, Ola1, Olfm1, Olfm3, Opa1, Orc3, Orc4,
Otud7a, Otud7b, Oxr1, P4ha1, Pa2g4, Paics, Pak2, Pan2, Papola, Pard6a, Parm1, Paxbp1, Pcbp1, Pcbp2, Pcbp4, Pcdh20, Pcdha1, Pcdha10, Pcdha11, Pcdha2, Pcdha3, Pcdha4b, Pcdha5, Pcdha6, Pcdha7,
Pcdha8, Pcdha9, Pcdhac1, Pcdhac2, Pcf11, Pcid2, Pck2, Pcm1, Pcmt1, Pcmtd1, Pcmtd2, Pcp4, Pcsk6, Pdap1, Pdcl, Pde1c, Pde4b, Pde4dip, Pde6d, Pde9a, Pdf, Pdlim5, Pdpk1, Pdrg1, Pdxdc1,
Peli1, Pelo, Pex13, Pex3, Pfkfb2, Pfkfb3, Pgap2, Pgd, Pgp, Phc2, Phf20, Phgdh, Phip, Phkg1, Phkg2, Pi4k2a, Pi4ka, Pias1, Pias2, Pigq, Pik3c2a, Pip4k2a, Pitpnm1, Pkp4, Pla2g7,
Plaa, Plcb3, Plcb4, Plekha1, Plekhh3, Plekho1, Plin3, Plpp3, Pltp, Plvap, Plxdc1, Plxnb2, Plxnd1, Polb, Poldip2, Poli, Polr1c, Polr2e, Polr2f, Polr3c, Polr3k, Pom121, Ppan, Ppargc1a, Ppargc1b,
Ppib, Ppig, Ppil2, Ppm1b, Ppp1cc, Ppp1r14bl, Ppp1r17, Ppp1r1b, Ppp2ca, Ppp2r5b, Ppp2r5c, Ppp3ca, Ppp4r3b, Ppt1, Prkacb, Prkag1, Prkcd, Prkg1, Prom2, Prpf3, Prpf38a, Prpf40a, Prpf4b, Prr14, Prr5,
Prrx1, Psip1, Psma1, Psma4, Psma5, Psma7, Psmd11, Psmd14, Psph, Ptdss2, Ptn, Ptpn12, Ptpn2, Ptprk, Ptprm, Ptprr, Ptprz1, Puf60, Pum1, Pum3, Purb, Pus7, Pxk, Pxn, Qser1,
R3hdm1, Rab14, Rab23, Rab2a, Rab2b, Rab4a, Rabep1, Rabepk, Rabgef1, Rabl6, Raf1, Rala, Ralbp1, Ralgps2, Ranbp9, Rasl11b, Rb1cc1, Rbm10, Rbm25, Rbm39, Rbm42, Rbm5, Rbms1, Rcc2, Rdh11,
Rdh5, Rdx, Reep6, Rell1, Resf1, Retsat, Rex1bd, Rfc1, Rfxap, Rgcc, Rgs16, Rgs3, Rgs8, Rhobtb2, Rhot1, Rhou, Riok3, Rit1, Rlim, Rmdn1, Rmdn3, Rmnd5a, Rnf10, Rnf123, Rnf126,
Rnf13, Rnf130, Rnf185, Rnf19a, Rnf19b, Rnf6, Rock1, Rpe, Rpgr, Rpl22, Rpl7l1, Rplp0, Rpn1, Rps6, Rreb1, Rrp7a, Rspry1, Rsrc2, Rtcb, Rtn2, Rufy2, Rundc3a, Ryr2, Sacs, Safb,
Samm50, Sap30l, Sar1a, Sar1b, Sbf2, Sbk1, Sbno1, Scaf11, Scaf4, Scn1a, Sco2, Scrib, Scrn3, Sdad1, Sdc1, Sec23ip, Sec24b, Sec61a1, Sec62, Sec63, Selenom, Selenon, Selenos, Selenow, Sema7a,
Senp2, Septin11, Septin4, Serp1, Serpinf1, Sesn1, Sesn3, Sez6l, Sf3a3, Sf3b1, Sfr1, Sfswap, Sgcb, Sgf29, Sgip1, Sgms1, Sh3glb1, Sh3glb2, Shf, Shmt2, Shprh, Sir2l1, Sirpa, Ski, Skp2,
Slc12a2, Slc13a3, Slc14a1, Slc15a2, Slc20a1, Slc20a2, Slc25a29, Slc2a1, Slc30a6, Slc33a1, Slc38a10, Slc38a2, Slc39a3, Slc44a1, Slc44a2, Slc4a4, Slc60a1, Slc66a2, Slc6a1, Slc6a8, Slc9a8, Slc9d1, Slf1, Smad2, Smad4,
Smap1, Smarca4, Smarca5, Smarcd3, Smc1a, Smc5, Smc6, Smim14, Smpdl3a, Smyd2, Snapin, Snd1, Snrk, Snrnp40, Snrnp48, Snw1, Snx21, Snx5, Sorl1, Sp4, Spag5, Spcs3, Specc1, Speg, Spg11,
Spns2, Sppl2a, Spred1, Spsb1, Spsb3, Sptan1, Sptbn2, Sptssb, Srgap2, Srgap3, Sri, Srp19, Srpk2, Srprb, Srsf10, Srsf2, Srsf4, Ssb, Ssrp1, St3gal2, St6gal1, St8sia5, Stap2, Stat2, Stau2,
Stk17b, Stk24, Stk4, Stmn1, Stmn2, Stom, Strap, Strbp, Strn3, Stt3a, Stt3b, Stub1, Stx18, Stx6, Sucla2, Sun1, Susd4, Susd6, Suz12, Sycp1, Syncrip, Syne1, Syne2, Syt9, Tab2,
Tab3, Tada3, Taf10, Taf1c, Tafa5, Tanc1, Tapbp, Tarbp2, Tardbp, Tars2, Tbc1d17, Tbcd, Tbce, Tbl1x, Tbrg4, Tcf3, Tcf4, Tcof1, Tdrd3, Tdrd7, Terf2ip, Tesk1, Tfap2b, Tgm2, Tgs1,
Thap12, Thoc3, Thrsp, Thy1, Tia1, Tial1, Tiam1, Timm13, Timm44, Timm50, Timp4, Tjp1, Tjp2, Tm2d1, Tm2d2, Tm6sf1, Tm9sf2, Tm9sf3, Tmed2, Tmed4, Tmed7, Tmed9, Tmem109, Tmem184c, Tmem205,
Tmem245, Tmem33, Tmem35b, Tmem38a, Tmem41a, Tmem68, Tmpo, Tmx2, Tnfaip1, Tnpo3, Tnrc6a, Tnrc6b, Tob2, Tomm20, Tor1a, Tox4, Tpm3, Tpp2, Tpr, Tpra1, Tprkb, Tra2a, Tra2b, Trabd, Traf3ip2,
Trap1, Trappc5, Trim2, Trim23, Trim24, Trim37, Trim62, Trip11, Trip12, Trpc3, Trrap, Trub2, Tsc1, Tspan13, Tspan14, Tspan17, Tspan6, Tst, Ttc14, Ttc3, Ttc4, Ttc8, Tti2, Ttl, Ttyh1,
Tuba8, Tubb2b, Tubg1, Tug1, Twf2, Twsg1, Tyro3, Uba2, Uba3, Ubac1, Ubc, Ube2a, Ube2d3, Ube2k, Ube2v2, Ube2w, Ube3c, Ube4b, Ublcp1, Ubtf, Ubxn2b, Ubxn4, Uchl3, Uggt2, Ulk2,
Unc13a, Unc45a, Uqcrc2, Usp1, Usp3, Usp36, Usp38, Usp8, Utp25, Uvrag, Vapa, Vcam1, Vcf1, Vmp1, Vps26a, Vps26b, Vps37c, Vps41, Vps53, Vsnl1, Vtn, Vwa8, Vwf, Wac, Wasf1,
Washc3, Washc4, Wbp4, Wdfy2, Wdfy3, Wdr12, Wdr13, Wdr33, Wdr48, Wipi1, Wipi2, Wls, Wnk1, Wnk2, Wrnip1, Wsb2, Wwp1, Xab2, Xiap, Xrn2, Ybx1, Ybx3, Yipf2, Yipf5, Ythdf1,
Ywhaq, Yy1, Zbtb14, Zbtb22, Zbtb46, Zc3h15, Zcchc14, Zcchc7, Zdhhc14, Zfand2b, Zfand3, Zfp2, Zfp36l1, Zfp62, Zfp64, Zfp91, Zfr, Zfyve16, Zfyve21, Zfyve26, Zfyve27, Zmat3, Zmym5, Zmym6, Zmynd8,
Zranb1, Zscan21, Zzz3
